LJP007 HCC515 24H-DCC-2036-0.12
Homo sapiens, Enrichr library LINCS L1000 Chem Pert

Set type: genes differentially expressed after treatment with a drug or compound
Resource: https://clue.io/

Up-regulated or higher (54):
AGR2, AMIGO2, ARHGEF2, ATF3, CCL2, CD44, CFH, CHI3L1, CHIC2, CHST2, CRIM1, CSTA, CXCL8, DUSP5, EMP3, ENC1, ETV5, FABP7, FOSL1, G0S2, GLIPR1, HAPLN1, HMGA2, HOPX, IGFBP5,
IPO13, ITM2A, KRT6B, LIMCH1, LY6D, MAP1B, MGP, MLPH, MT1M, P4HA2, PHLDA1, PLEK2, PMP22, QPCT, RGS2, S100A2, SERPINB5, SIK1, SLC38A1, SLC39A8, SOX9, SPRED2, SPRR1A, STEAP3, STIMATE,
STX1A, TRIB2, WNT5A, XIST

Down-regulated or lower (43):
A2M, AKR1C1, AKR1C2, AKR1C3, ASPN, BASP1, BLNK, C14orf132, C2CD5, CCNG2, CD36, CD79A, CES1, ENPP2, FST, GAS1, GNAS, H2BC8, HNMT, IFI27, IFI6, IFIT1, IGKC, IGL, JCHAIN,
KIF20A, MARCKS, MEIS2, MINDY1, MUC1, NR3C1, OXA1L, PCP4, PEG10, PPFIBP2, PTTG1, ROBO1, RPS4Y1, SCD, SELENOP, TKT, TSC22D3, ZNF274
